CLEC11A
Homo sapiens, CM4AI KOLF21J CRISPRi Gene Perturbation Atlas, Harmonizome

Up-regulated genes (229):
A3GALT2, A4GALT, ABHD3, ADAMDEC1, ADH1C, AFM, AKR1C8, AMIGO3, ANGPTL3, ANKRD2, AP2M1, APBB3, APOC2, ARHGAP36, ARMC2, ARMCX5-GPRASP2, ARSF, ASB17, ATXN3, AVPR1A, BANF2, BEND2, BSX, BTBD16, BTG4,
C10orf90, C17orf107, C8orf74, CALML6, CAMP, CATSPER3, CCNI2, CD300LG, CD302, CD7, CD96, CDC27, CDK5R2, CDSN, CEBPE, CERS6, CFAP45, CGB7, CHIT1, CHODL, CHRFAM7A, CIDEA, CIMIP2B, CLDN22, CLEC14A,
CLEC17A, CLEC5A, CLIC2, CPA2, CPHXL, CPT2, CSNK2A2IP, DGLUCY, DIRAS3, DLX1, DMAC1, DMRTB1, DNAI7, DNAJC1, DSC1, DSG3, EDN3, EGR3, ELF4, ENDOU, ERICH3, ERMN, ERVFRD-1, ERVH48-1, ESPNL,
FAM114A2, FAM222B, FAM240A, FAM47C, FAM9C, FOLR3, FOXC2, FOXD1, GALNTL5, GANC, GATA6, GFRAL, GH2, GNA15, GNGT2, GPHB5, GPR150, GPRC5A, GPRC6A, GREM1, GSAP, GSTA1, HES3, HLA-G, HMX3,
HNF1B, HNMT, HRH1, IDO2, IGFL2, IL16, IL36G, IL9R, IQUB, ISLR2, KCNC2, KCNE2, KCNJ9, KDM6A, KLRF2, KRT12, LGI1, LOC124900467, LOC124901449, LRRC46, LRTM2, LY6L, LYPD6, MAB21L3, MEPE,
MLN, MROH9, MRPS14, MS4A1, MYOM3, N4BP2, NCEH1, NDUFAF5, NFILZ, NGB, NPM3, NPPA, NTN5, NUDT18, NUDT5, NUTM2F, OLIG2, OR1C1, OR52P1, OR5H2, OR6B1, OTOL1, P2RY2, P3H4, PAX4,
PCDHB10, PCDHGA11, PDE6D, PHOSPHO1, PIP4P1, PLCL1, PLEK2, PNLIPRP2, PNMA3, PPP1R27, PRG4, PRRT4, PRRX1, PRSS21, PRSS33, PRSS41, PSG8, PSMG2, PSORS1C1, PTH1R, RAB43, RAMP2, RAPGEF3, RBM22, RBM23,
RFX6, RS1, RSAD2, SBF2, SCG2, SDR16C5, SETD3, SIAH3, SIGLEC9, SIRPB1, SLC17A5, SLC18A1, SLC23A3, SLC2A14, SLC32A1, SLC36A2, SLC4A2, SLC6A13, SLC9A4, SLFN14, SLX4IP, SOHLH1, SPAG6, SPATA21, SPINK7,
SPINT4, SRCIN1, TCF4, TECPR1, TFAP2C, TGM6, THBD, TMEM232, TMEM95, TNFRSF14, TNNI1, TPBGL, TREM2, TRIM77, TSPAN1, TSPAN8, TXLNB, TXNDC2, UBE2L5, UGT2B15, UNC5B, USP45, WDFY4, WFDC10A, WFDC10B,
XPNPEP2, YOD1, ZNF737, ZNF827
